Organism: Homo sapiens
Source: Enrichr library LINCS L1000 Chem Pert
Set type: genes differentially expressed after treatment with a drug or compound
Resource: https://clue.io/

Up-regulated or higher (62):
ADAMTS1 ANKRD10 APOLD1 ARID4B ATF3 BAG3 BTG2 C1R C1S CCL19 CCN1 CDKN1A CKS2 CRISP3 DDIT4 DNAJB1 DUSP1 DUSP5 E2F2 EGFR EGR1 EGR2 EGR3 FOS FOSB
GEM GLA GPNMB HBEGF HMOX1 HSPA1A HSPA6 HSPH1 IER2 IGFBP5 JMJD6 JUN JUNB KLF4 LEF1 LRIG1 MAFB MAFF MCL1 NR4A1 NR4A2 PHLDA1 PSPC1 PTGDS RGS1
RHOB SFRP1 SIK1 SLC2A3 SPON2 SRSF7 STC1 TBC1D31 TNC TSPAN13 ZBTB38 ZFP36

Down-regulated or lower (25):
- TNIP1 (TNFAIP3 interacting protein 1)
- ARPP19 (cAMP regulated phosphoprotein 19)
- THBS2 (thrombospondin 2)
- PLAC8 (placenta associated 8)
- ALCAM (activated leukocyte cell adhesion molecule)
- POLR2I (RNA polymerase II subunit I)
- PAPSS2 (3'-phosphoadenosine 5'-phosphosulfate synthase 2)
- SPON1 (spondin 1)
- SERPINE2 (serpin family E member 2)
- SATB1 (SATB homeobox 1)
- ITGA4 (integrin subunit alpha 4)
- TFAP2A (transcription factor AP-2 alpha)
- CRIM1 (cysteine rich transmembrane BMP regulator 1)
- FST (follistatin)
- CYBRD1 (cytochrome b reductase 1)
- GNAI1 (G protein subunit alpha i1)
- WFDC1 (WAP four-disulfide core domain 1)
- GJA1 (gap junction protein alpha 1)
- TPD52L1 (TPD52 like 1)
- S100A7 (S100 calcium binding protein A7)
- FOLR1 (folate receptor alpha)
- HSP90B1 (heat shock protein 90 beta family member 1)
- COG7 (component of oligomeric golgi complex 7)
- MECOM (MDS1 and EVI1 complex locus)
- RAB11FIP1 (RAB11 family interacting protein 1)

Set: LJP006 SKBR3 3H-withaferin-a-10
